Retigabine
Homo sapiens, Harmonizome dataset DeepCoverMOA Drug Mechanisms of Action

Link: https://pubchem.ncbi.nlm.nih.gov/compound/121892
Set type: drug perturbation
Association: gene-small molecule associations by differential expression of gene following small molecule perturbation
Measurement: protein expression by mass spectrometry

High expression (100):
- MYO3A (myosin IIIA)
- PPP1R26 (protein phosphatase 1 regulatory subunit 26)
- CXXC5 (CXXC finger protein 5)
- COA5 (cytochrome c oxidase assembly factor 5)
- JPT1 (Jupiter microtubule associated homolog 1)
- ZSCAN32 (zinc finger and SCAN domain containing 32)
- SGSH (N-sulfoglucosamine sulfohydrolase)
- DNAL4 (dynein axonemal light chain 4)
- RND3 (Rho family GTPase 3)
- SYDE2 (synapse defective Rho GTPase homolog 2)
- MID1IP1 (MID1 interacting protein 1)
- ANKRD39 (ankyrin repeat domain 39)
- LRRC58 (leucine rich repeat containing 58)
- ZRSR2 (zinc finger CCCH-type, RNA binding motif and serine/arginine rich 2)
- ZNF594 (zinc finger protein 594)
- ZNF724 (zinc finger protein 724)
- WSB1 (WD repeat and SOCS box containing 1)
- IP6K2 (inositol hexakisphosphate kinase 2)
- FADS1 (fatty acid desaturase 1)
- ALPK3 (alpha kinase 3)
- CCDC102A (coiled-coil domain containing 102A)
- COPRS (coordinator of PRMT5 and differentiation stimulator)
- PHAF1 (phagophore assembly factor 1)
- ZNF669 (zinc finger protein 669)
- MCFD2 (multiple coagulation factor deficiency 2, ER cargo receptor complex subunit)
- ANAPC16 (anaphase promoting complex subunit 16)
- MYCBP (MYC binding protein)
- TIMM13 (translocase of inner mitochondrial membrane 13)
- UQCRB (ubiquinol-cytochrome c reductase binding protein)
- MAP3K1 (mitogen-activated protein kinase kinase kinase 1)
- MRPL49 (mitochondrial ribosomal protein L49)
- PPP2R5C (protein phosphatase 2 regulatory subunit B'gamma)
- NUDT16 (nudix hydrolase 16)
- SRF (serum response factor)
- RPLP2 (ribosomal protein lateral stalk subunit P2)
- ZNF444 (zinc finger protein 444)
- CKS2 (CDC28 protein kinase regulatory subunit 2)
- P3H2 (prolyl 3-hydroxylase 2)
- CMC1 (C-X9-C motif containing 1)
- CSRNP1 (cysteine and serine rich nuclear protein 1)
- ATXN1L (ataxin 1 like)
- MED22 (mediator complex subunit 22)
- GID8 (GID complex subunit 8 homolog)
- NPHP3 (nephrocystin 3)
- UBQLN1 (ubiquilin 1)
- TNIP2 (TNFAIP3 interacting protein 2)
- PFDN1 (prefoldin subunit 1)
- NDUFB8 (NADH:ubiquinone oxidoreductase subunit B8)
- COX5A (cytochrome c oxidase subunit 5A)
- COX5B (cytochrome c oxidase subunit 5B)
- YAP1 (Yes1 associated transcriptional regulator)
- S100A2 (S100 calcium binding protein A2)
- SHC4 (SHC adaptor protein 4)
- DOHH (deoxyhypusine hydroxylase)
- TNNC2 (troponin C2, fast skeletal type)
- GSKIP (GSK3B interacting protein)
- ATP8B3 (ATPase phospholipid transporting 8B3)
- ST3GAL4 (ST3 beta-galactoside alpha-2,3-sialyltransferase 4)
- METTL6 (methyltransferase 6, tRNA N3-cytidine)
- PIP (prolactin induced protein)
- MRFAP1 (Morf4 family associated protein 1)
- CIAO2B (cytosolic iron-sulfur assembly component 2B)
- SLC41A2 (solute carrier family 41 member 2)
- PFDN5 (prefoldin subunit 5)
- COX7A2 (cytochrome c oxidase subunit 7A2)
- FXN (frataxin)
- PDCD5 (programmed cell death 5)
- SSNA1 (SS nuclear autoantigen 1)
- TTLL4 (tubulin tyrosine ligase like 4)
- EFCAB7 (EF-hand calcium binding domain 7)
- PRPF40B (pre-mRNA processing factor 40B)
- RPLP1 (ribosomal protein lateral stalk subunit P1)
- ERVK3-1 (endogenous retrovirus group K3 member 1)
- LSM1 (LSM1 homolog, mRNA degradation associated)
- STARD4 (StAR related lipid transfer domain containing 4)
- MAP3K5 (mitogen-activated protein kinase kinase kinase 5)
- COXFA4 (cytochrome c oxidase associated subunit FA4)
- NFYB (nuclear transcription factor Y subunit beta)
- HYPK (huntingtin interacting protein K)
- MTPN (myotrophin)
- TENT5A (terminal nucleotidyltransferase 5A)
- TPM1 (tropomyosin 1)
- CASP10 (caspase 10)
- UBE2B (ubiquitin conjugating enzyme E2 B)
- BCAS2 (BCAS2 pre-mRNA processing factor)
- PTMA (prothymosin alpha)
- ZNF367 (zinc finger protein 367)
- ZNRD2 (zinc ribbon domain containing 2)
- MID2 (midline 2)
- AKAP6 (A-kinase anchoring protein 6)
- DCTPP1 (dCTP pyrophosphatase 1)
- UBQLN2 (ubiquilin 2)
- TRIM15 (tripartite motif containing 15)
- ELOB (elongin B)
- DBI (diazepam binding inhibitor, acyl-CoA binding protein)
- C1orf122 (chromosome 1 open reading frame 122)
- COMMD8 (COMM domain containing 8)
- HGH1 (HGH1 cochaperone)
- CLTA (clathrin light chain A)
- MIEN1 (migration and invasion enhancer 1)

Low expression (100):
- ATE1 (arginyltransferase 1)
- SMARCC2 (SWI/SNF related BAF chromatin remodeling complex subunit C2)
- JUN (Jun proto-oncogene, AP-1 transcription factor subunit)
- ATG4D (autophagy related 4D cysteine peptidase)
- SERPINE1 (serpin family E member 1)
- RNF170 (ring finger protein 170)
- F13A1 (coagulation factor XIII A chain)
- PXMP4 (peroxisomal membrane protein 4)
- ZNF496 (zinc finger protein 496)
- GEMIN2 (gem nuclear organelle associated protein 2)
- ERO1B (endoplasmic reticulum oxidoreductase 1 beta)
- TM2D3 (TM2 domain containing 3)
- ATP7B (ATPase copper transporting beta)
- PRIMPOL (primase and DNA directed polymerase)
- FHIT (fragile histidine triad diadenosine triphosphatase)
- CMTM4 (CKLF like MARVEL transmembrane domain containing 4)
- YDJC (YdjC chitooligosaccharide deacetylase homolog)
- QTMAN (queuosine-tRNA mannosyltransferase)
- ARHGAP23 (Rho GTPase activating protein 23)
- PALB2 (partner and localizer of BRCA2)
- CDC42EP3 (CDC42 effector protein 3)
- SH3BP5L (SH3 binding domain protein 5 like)
- ARHGAP31 (Rho GTPase activating protein 31)
- ABCC10 (ATP binding cassette subfamily C member 10)
- H2AC18 (H2A clustered histone 18)
- ZFYVE28 (zinc finger FYVE-type containing 28)
- FAM117B (family with sequence similarity 117 member B)
- CARD19 (caspase recruitment domain family member 19)
- SCAND3 (SCAN domain containing 3)
- PBLD (phenazine biosynthesis like protein domain containing)
- C18orf32 (chromosome 18 open reading frame 32)
- GPANK1 (G-patch domain and ankyrin repeats 1)
- FYRD1 (FYRN and FYRC domains INO80 complex interactor 1)
- RNF6 (ring finger protein 6)
- MAN2C1 (mannosidase alpha class 2C member 1)
- TYSND1 (trypsin like peroxisomal matrix peptidase 1)
- ALPP (alkaline phosphatase, placental)
- EIF2AK3 (eukaryotic translation initiation factor 2 alpha kinase 3)
- HYKK (hydroxylysine kinase)
- ZNF672 (zinc finger protein 672)
- DHRSX (dehydrogenase/reductase X-linked)
- TTC9C (tetratricopeptide repeat domain 9C)
- NAPEPLD (N-acyl phosphatidylethanolamine phospholipase D)
- MPZL2 (myelin protein zero like 2)
- LARP6 (La ribonucleoprotein 6, translational regulator)
- SGSM1 (small G protein signaling modulator 1)
- PLEK (pleckstrin)
- MISP3 (MISP family member 3)
- SIGIRR (single Ig and TIR domain containing)
- GREB1 (growth regulating estrogen receptor binding 1)
- KLF4 (KLF transcription factor 4)
- FOXRED2 (FAD dependent oxidoreductase domain containing 2)
- TUB (TUB bipartite transcription factor)
- APOE (apolipoprotein E)
- GLI2 (GLI family zinc finger 2)
- XRCC5 (X-ray repair cross complementing 5)
- TMEM242 (transmembrane protein 242)
- ZMAT3 (zinc finger matrin-type 3)
- PDCD4 (programmed cell death 4)
- GABPB1 (GA binding protein transcription factor subunit beta 1)
- C15orf61 (chromosome 15 open reading frame 61)
- TMTC2 (transmembrane O-mannosyltransferase targeting cadherins 2)
- TMEM161B (transmembrane protein 161B)
- LRRC46 (leucine rich repeat containing 46)
- ABHD13 (abhydrolase domain containing 13)
- PCBD2 (pterin-4 alpha-carbinolamine dehydratase 2)
- ST6GALNAC4 (ST6 N-acetylgalactosaminide alpha-2,6-sialyltransferase 4)
- ENPP5 (ectonucleotide pyrophosphatase/phosphodiesterase family member 5)
- SLC71A2 (solute carrier family 71 member 2)
- TRAPPC6A (trafficking protein particle complex subunit 6A)
- CBARP (CACN subunit beta associated regulatory protein)
- FGF19 (fibroblast growth factor 19)
- SRD5A3 (steroid 5 alpha-reductase 3)
- B4GALT2 (beta-1,4-galactosyltransferase 2)
- FRRS1 (ferric chelate reductase 1)
- ZNF791 (zinc finger protein 791)
- HBA1 (hemoglobin subunit alpha 1)
- KLK7 (kallikrein related peptidase 7)
- TMOD2 (tropomodulin 2)
- MISO1 (mitochondrial inner membrane subdomain organizer 1)
- GTF2IRD1 (GTF2I repeat domain containing 1)
- ZNF250 (zinc finger protein 250)
- F8 (coagulation factor VIII)
- CHAC1 (ChaC glutathione specific gamma-glutamylcyclotransferase 1)
- CTHRC1 (collagen triple helix repeat containing 1)
- BET1 (Bet1 golgi vesicular membrane trafficking protein)
- TIMP3 (TIMP metallopeptidase inhibitor 3)
- TMEM134 (transmembrane protein 134)
- WTIP (WT1 interacting protein)
- KLF10 (KLF transcription factor 10)
- MCPH1 (microcephalin 1)
- ARHGEF4 (Rho guanine nucleotide exchange factor 4)
- MBP (myelin basic protein)
- SIPA1L2 (signal induced proliferation associated 1 like 2)
- CHRD (chordin)
- COX19 (cytochrome c oxidase assembly factor COX19)
- DUSP4 (dual specificity phosphatase 4)
- BTG3 (BTG anti-proliferation factor 3)
- CDH1 (cadherin 1)
- ABCC3 (ATP binding cassette subfamily C member 3)
